Gene list: STK-674938
Species: Homo sapiens
Database: Enrichr library LINCS L1000 Chem Pert Consensus Sigs
Set type: genes differentially expressed after treatment with a drug or compound
Resource: https://maayanlab.cloud/sigcom-lincs/#/Download

Up-regulated or higher (248):
ACAT1 ACP5 ADA2 ADAMTSL3 ADGRF5 ADH1B AGRN AK1 AKAP8L ALDH3B2 AMIGO2 ANGPTL2 ANK3 ANO1 AP2M1 AP2S1 APBB2 APOBEC3G ARPC1A AXL BAD BAG2 BAX BHMT2 BIRC5
BMP2 BRD4 C7 CA12 CA2 CAP2 CARM1 CBX6 CCL4 CCL5 CCNA2 CCND1 CCNF CCR5 CD200 CD81 CD8A CD96 CDC20 CDC42 CDH6 CDK1 CENPX CHD4 CHEK2
CLIC5 COCH COL2A1 COXFA4L2 CRIP2 CRK CSRP2 CST7 CXCL10 CXCL11 CXCL13 CXCL14 CXCL9 CYP4B1 CYTIP CYTL1 DBN1 DCUN1D4 DDX3Y DENND1B DEPDC1 DKK3 DLC1 DSE DZIP1
EDN1 EDNRA EFHC1 EFHD1 EGLN3 EIF1AY EIF5A EMX2 ENOSF1 ENPEP ERBB2 EVA1B FAH FAM3C FAR2 FASN FBN2 FCN3 FRS2 FRZB FSCN1 FXYD2 GALNT14 GBP1 GLS
GPNMB GPX3 GSTM3 GUCY1A1 GUK1 GZMA GZMK HGF HMGN3 HNRNPL HOXC10 HPGD HPRT1 HRAS HTRA1 IARS2 IDO1 IFRD2 IFT57 IGFBP2 IL13RA2 IL2RG INAVA INHBB ISOC1
ITGA4 ITGAE JCHAIN KDM5D KIF14 KMO KRAS KRR1 KRT18 KRT19 LAMA2 LIMA1 LMNB1 LPL LSM2 MAP3K8 MCM5 MCM6 MET MEX3D MICALL1 MLF1 MOXD1 MRPS2 MTA1
MTMR2 MXRA7 NBN NDC80 NETO2 NFIB NKG7 NOTCH3 NPM3 NPR1 NREP NT5DC2 NUCKS1 NUTF2 NVL OSBPL9 PA2G4 PARP2 PDLIM1 PDLIM7 PLAAT4 PLK1 PLK2 POGLUT2 POLR2I
PON3 POU2AF1 PPP1R14B PPP2R5E PRKCI PRMT1 PRR5 PTGES PTGIS PTPRC PXMP2 QPRT RARRES2 RASGRP1 RBM3 RCAN2 REEP5 RFC2 RHOC RNF167 SAMSN1 SCGB1A1 SELENOW SEMA3C SERHL2
SERPING1 SLC25A14 SLC2A4RG SLC37A4 SLC39A8 SLC3A1 SLC47A1 SLIT2 SPRY2 SRM SSBP2 STAT4 STT3A STUB1 SUPV3L1 TAGLN2 TAPBP TEX30 TFPI2 TGFB1 TGFB3 TIMM13 TIMM9 TOMM22 TSPAN13
TSPAN3 TSPAN4 TUBB6 TXNDC9 TYMS UBE2E3 UBE2M UBE2S UCP2 USP9Y VAMP5 VCAM1 VWF WASF1 WT1 XCL1 YBX3 YEATS4 ZBTB10 ZNF22 ZNF329 ZNF423 ZYX

Down-regulated or lower (248):
ABAT, ABCC1, ABLIM1, ADAP1, ADM, ADRA2A, AFF1, AGT, ALB, ANG, ANXA5, AOC1, APOD, ARFGEF2, ATF3, ATP6V0E2, AZGP1, BASP1, BCAS1, BNIP3, BTG2, CADM1, CALML3, CAMK2N1, CAPN3,
CAPN9, CAST, CD55, CDH1, CDK7, CEACAM1, CEACAM5, CEACAM6, CEBPB, CELSR2, CEMIP, CHAC1, CLCN3, CLIC4, CLNS1A, COBL, COG5, COLEC12, CPB1, CPS1, CREG1, CRISP3, CSGALNACT1, CSRP1, CST3,
CTSB, CXCL8, CYP1B1, CYP27A1, DCT, DDIT3, DDIT4, DDX5, DNAJA3, DNAJB1, DNAJC12, DNAJC6, DOCK9, DSG3, ECM1, EEIG1, EIF4A2, ELP1, EPB41L4B, ERBIN, F13A1, F5, FAM174B, FBXL12, FGA,
FGB, FGG, FN1, FPR1, FUCA1, FXYD3, GABRP, GALNT12, GALNT7, GASK1B, GDF15, GLA, GLCE, GLRX, GOLM1, GREB1, GRIA2, HBB, HBD, HLA-A, HMG20B, HMOX1, IDH1, IFI27, IGFBP5,
IGSF1, IL1RN, IPO13, IRF6, IRS2, ITGA7, ITGB1, JUNB, KLF2, KLK10, KLK11, KLK6, KRT15, KRT5, KRT6B, LCN2, LDB3, LEF1, LGALS8, LGR5, LHPP, LRIG1, LTF, MANSC1, MAP4K4,
MAP7, MAPT, MBNL2, METTL9, MITF, MLPH, MMP12, MNDA, MOCOS, MPHOSPH8, MS4A3, MSMB, MT1E, MT1F, MT1X, MTUS1, MXI1, NDFIP1, NEFH, NPAS2, NPIPB3, NPTX1, NPY, NPY1R, NRCAM,
NRGN, NRN1, NTRK2, NTS, OLFM4, PCP4, PCSK1, PDXDC1, PDZK1IP1, PERP, PHLDA2, PI3, PIR, PITX1, PKP1, PLA2G2A, PLEKHB1, PLOD2, PMAIP1, PMEPA1, POLR1D, PPBP, PPL, PRKCD, PRUNE2,
PTCH1, PTPRN2, PUDP, PYGB, QPCT, R3HDM2, RNASE1, RSRP1, S100A12, S100A6, S100A8, S100A9, S100P, SAT1, SCD5, SCGB1D2, SCGB2A1, SCGB2A2, SCPEP1, SERINC5, SERPINA1, SERPINA3, SERPINA5, SERPINB3, SERPINB4,
SERPINB5, SERPINE2, SERPINI1, SGK1, SH3BGRL, SHTN1, SLC16A6, SLC2A10, SLC2A3, SLC38A2, SMARCD3, SMC1A, SORBS2, SOX9, SPINK1, SRGN, STC2, STEAP1, TACSTD2, TALDO1, TAOK3, TBX3, TCF7, TCN1, TDRD7,
TF, TFF1, TFF2, TFF3, TG, TGFBI, TJP2, TLR5, TMC5, TMEM158, TNC, TNFSF10, TNFSF4, TPD52L1, TRIM29, TTN, UQCRC2, UTP14A, VCAN, VSNL1, ZFP36L2, ZNF586, ZNF652
